Organism: Homo sapiens
Source: Enrichr library LINCS L1000 Chem Pert
Set type: genes differentially expressed after treatment with a drug or compound
Resource: https://clue.io/

Up-regulated or higher (101):
KCNJ12 FBXO9 RPA1 IVD DIMT1 RREB1 ABCC6 SMYD3 ZXDB DPYSL4 CXCR4 HNRNPA3 HAVCR1 AAK1 ALOX5AP ZXDC NPR2 LHCGR PPP1R14B ZWINT CGA IQGAP1 ADD3 PHACTR1 DNTTIP2
KCND3 ING1 IL22RA1 DBH DTNA NR4A3 CUL9 SOS2 GOLGA2 AKAP13 CENPN EIF4B KLF15 GNAI3 NPTN TNFAIP8 IGFBP1 ITCH ALDOB TIMM9 ZSCAN9 C6orf62 HADHA ZWILCH LSM14A
INF2 ATXN2L CRK EPHX2 ADAMTS8 CMAS CDK13 INHBE NAV2 GNG13 PGGT1B KDM4A ASMT PPFIBP2 CNOT8 COX7A2 ABCA5 NRP1 TGFBR2 EID1 OR7A5 CLCNKB COL4A3 HSPA13 IGF2R
PDE4DIP KCNK7 NR0B1 KCNK5 LOXL2 IFI44L IER3IP1 COX7B COL16A1 KRT31 BTF3P11 NPEPL1 NPY TAF6 GPC1 ATP6V0A1 GOLT1B NPRL3 CDH6 LBP BBIP1 PPIA KRT5 TLE6 RABEPK
POU5F1B

Down-regulated or lower (48):
ABHD2, ADRA1A, AIMP2, ANGPT2, ANXA9, APOBR, ARRB2, ASGR2, BMP1, CAPN6, CAPZA2, CDC25A, CDK10, CLSTN1, CPNE6, CRTAP, CSTF1, CTNND1, CTTN, DAXX, EDRF1, EIF5A, EPAS1, EPHA3, EPHA7,
GGA1, GNPDA1, GP2, GPATCH8, GRIN1, GTSE1, HAT1, HOXA10, HRH1, HRH4, IL16, KAT7, KHDRBS3, MELK, PIK3R3, PLCB3, PLEKHM1, PRY, QTMAN, SESN1, TNFRSF4, UBR7, ZMIZ1

Set: CPC006 TYKNU 6H-a112550.cdx-11.1
